Prkci Silenced Validated Constructs GSE141666 2
Homo sapiens, Enrichr library RNAseq Automatic GEO Signatures Human

Study: GSE141666
Set type: genes differentially expressed between conditions of a GEO RNA-seq study

Up-regulated or higher (250):
AARS1, AC073410.1, AC125232.1, AC145212.1, ACBD3, ACSS2, ADAM10, AFTPH, AKNA, ALG2, ALKBH5, ANGPTL6, ANKRD1, ANKRD27, APOL2, APOL3, ARHGEF2, ARL1, ARRDC4, ASNSP1, ATP13A3, ATP7A, AZIN2, BATF2, BIRC7,
BNIP3L, BRWD3, C1orf52, C2orf92, CA14, CA3, CAMLG, CAPRIN2, CATSPERH, CCNI, CDHR5, CDK7, CDKN1A, CEBPG, CFB, CIMAP1A, CLIP2, CMTM3, COL20A1, COL27A1, CPLX3, CRY2, CXCR4, CXorf38, CYP4F3,
DDX60, DDX60L, DENND1C, DEPP1, DNAJB2, DNAJB9, DNHD1, DRD4, DUSP1, DUSP5, EEF1A1, EGLN3, EIF2AK3, EIF4B, ENO2, ERCC5, ERICH2, ERMP1, ERP44, FAAH, FAM156A, FEM1C, FLI1, FNBP4, FUT3,
FUT5, GAL3ST1, GALNT3, GATAD1, GBE1, GFPT1, GNRH1, GOLGA2, GPI, GPSM3, HERPUD1, HK2, HSD17B13, HSP90B1, HSPA5, HTRA3, HYPK, IFI27, IFI44, IFI44L, IFIT1, IFIT2, IFIT3, IFITM10, IL1RAP,
IL23A, IL32, IL3RA, IRF9, ISG15, ITM2B, ITPRIPL2, KDELR1, KDM3A, KDM4B, KDM4C, KISS1R, KLC3, KLHL15, KLHL28, LARP6, LCNL1, LEAP2, LGALS9, LMAN1L, LMBRD1, LMNTD2, LST1, MAGEH1, MANBA,
MAPK13, MCEE, MIOX, MNMIP1, MRPS6, MX1, N4BP1, NDEL1, NLRP6, NOL3, NPC1L1, NPHP3, NR4A3, NUPR1, OAS1, OAS2, OAS3, OSER1, OTUD1, OXTR, P2RY11, P4HA1, P4HB, PABPC1, PARP12,
PARP9, PCGF5, PDE4C, PDE7B, PER1, PGM3, PHF1, PIWIL2, PLAC9, PLOD2, PLSCR1, PNRC1, POFUT2, POLR3D, PPM1N, PPP1R13L, PROZ, PRSS57, PTCHD3P3, PTGDS, PTPRF, PXDC1, RCN1P2, REM2, RHCE,
RIGI, RMND5A, RNF19B, RNF24, RNMT, RP11-159D12.5, RP11-33O4.2, RP11-411B10.5, RP11-545J16.1, RPL17P50, RPL29, RPS11P5, S100A4, SAXO5, SDCBP2, SEC24B, SERINC1, SERINC3, SERP1, SESN2, SGCA, SGCE, SHOX2, SLC15A3, SLC17A5,
SLC30A5, SLC31A1, SLC6A6, SPAG4, SRSF5, STARD4, STAT1, STOM, STRC, STT3A, SUCLG2, SYNGAP1, TAGAP, TBC1D15, TBC1D4, TCEA1, TDRP, TEX22, TGFA, TLR9, TMED7-TICAM2, TMEM135, TMEM178A, TMEM31, TMEM39A,
TNFRSF10B, TNFRSF11A, TNFSF10, TNXB, TRIM16, TRIM16L, TRIM21, TSC22D3, TUFT1, UBA7, UBE2D3, UNC13D, USP18, USP28, UVSSA, VPS26C, WHAMMP3, WHR1, WWC1, ZBTB18, ZCCHC7, ZFAND1, ZNF395, ZNF581, ZRANB1

Down-regulated or lower (250):
BLOC1S1, NT5DC2, NUDT1, EXO1, RBBP4, KIF20A, PRKCI, CHD5, STMN1, CDK4, NASP, CDC25C, CHAF1A, GPRIN1, ANKFY1, MCM2, SCD5, ZNF730, CKAP5, TROAP, H2AZ2, FBXO5, MT-CYB, ARHGAP11A, SLC16A9,
MCM8, PSMB2, CDC7, FAM111B, CENPO, CCNF, ELAVL2, SLC35B4, CEP78, HJURP, POP5, TIMM22, HSPH1, PLEKHG1, ID3, STIL, MEA1, MFSD1, C4orf46, NCAPD3, FANCD2, TIMELESS, ARF3, PIGU, SUV39H1,
E2F2, SYPL2, FOXM1, CLSPN, AMMECR1, CCNB1, NUDT11, TUBB2B, MTCH2, CDCA8, CNIH2, FHL2, TAF2, USB1, SLC35F1, KIF11, NGEF, UCHL1, RRBP1, MACROD2, DPP3, POLA2, GINS2, MRTFB, PCLAF,
MEX3B, SEMA6C, TPX2, ASPM, SHCBP1, SMC2, C21orf58, RMI2, CYB561A3, NETO2, MT-CO2, CCDC74B, KIF4A, CASP2, REEP1, NUDC, CDC20, STRIP2, TCF19, ILF3, CDC25A, AMPH, FABP5, UXS1, PA2G4,
KNSTRN, MKI67, CDCA5, CHD8, ATAD2, BRMS1, WDR76, PNPO, TANGO6, XRCC5, FANCA, MYB, MT-CO1, H2AZ1, ADAM23, LONRF2, DUSP4, CIT, NPTX2, KIF15, KIF3C, GPR161, SCRIB, PSMC3, TUBA1A,
GTSE1, POC1A, XXYLT1, CABYR, NUSAP1, SMTN, GINS3, TOMM40L, ANAPC7, TUBA1B, SPC25, JPT1, PLK1, DNMT1, CHST3, IRAK1, KIF2C, SFRP1, HELLS, LARS2, ZWINT, KIF18B, BUB1B, DTL, POLE,
BUB1, AURKA, PSMD1, KATNB1, CHST10, SACK1D, KIFC1, ESPL1, IQGAP3, PTTG1, TACC3, ADAT1, SLC38A7, DBN1, CHAF1B, MTHFD1, ANLN, RNF157, ATP6V0D1, SNF8, ECHS1, TRIB2, TPBG, CCNE2, TMEM106C,
ACAD9, ZNF107, ADAMTS7, MELK, EXOC7, BIRC5, AIF1L, NPTXR, VASH2, INCENP, LYPD6, HMGB3, DNAJC9, SAE1, ZNF512, SPC24, NDE1, CCNB2, YWHAQ, DHFRP1, OIP5, CAD, PRKCD, MCM6, UHRF1,
MYBL2, EZH2, MYH10, UBE2C, CENPF, CPSF1P1, PPIL1, EPN2, ANAPC15, TMOD2, CCNA2, ELAVL1, PSME3IP1, SRSF1, DTYMK, HDAC8, ANKEF1, SYNM, DPY19L1, FBLN1, MDGA1, SPDL1, RFC3, RRM2, COMMD7,
CDC42, MCUR1, TUBA1C, CFL1, PSMD14, TUBB, UNG, RTEL1, TTPAL, CAMK2N2, TMSB15A, UTP20, SF3A3, PEBP1, ACTR1A, PON2, SLF2, RAD51C, HNRNPM, KIF23, PRR11, RFC5, MCM7, CENPN, GPR153
